Screen: Increased/decreased drug resistance in HAP-1, Brefeldin A 80 nM
Species: Homo sapiens
Database: BioGRID ORCS
Description: The authors screened for human ubiquitin pathway genes, including 629 E3 ubiquitin ligases and 56 deubiquitinating enzymes (DUBs), whose knockout led to increased resistance to the specified drug (positive log2fc) or increased sensitivity to the drug (negative log2fc).|Biological process: Intracellular transport
Cells: HAP-1 (Chronic Myelogenous Leukemia Cell Line)
Setup: Drug Exposure, 8 Days, Brefeldin A 80 nM
Phenotype: response to chemicals
Library: CRISPRn (Hundley, 2021) (CRISPRn, knockout, Cas9)
Format: Pool, positive and negative selection
Genes scored: 697
Analysis: Log2 Fold Change (L2FC)
Hit criterion: Score.1 (Log2FC) <= -0.3 AND Score.2 (p-Value) <= 0.01 OR Score.1 (Log2FC) >= 0.3 AND Score.2 (p-Value) <= 0.01
Study: Hundley FV (2021), PMID 33539788

Hits (22):
- PHIP (PHIP subunit of CUL4-Ring ligase complex): Log2FC -0.67
- SYVN1 (synoviolin 1): Log2FC -0.586
- MSL2 (MSL complex subunit 2): Log2FC -0.515
- RNF145 (ring finger protein 145): Log2FC -0.395
- HECTD1 (HECT domain E3 ubiquitin protein ligase 1): Log2FC -0.37
- USP7 (ubiquitin specific peptidase 7): Log2FC -0.37
- CUL3 (cullin 3): Log2FC -0.356
- USP1 (ubiquitin specific peptidase 1): Log2FC -0.335
- MIB1 (MIB E3 ubiquitin protein ligase 1): Log2FC -0.325
- UBR5 (ubiquitin protein ligase E3 component n-recognin 5): Log2FC -0.303
- FBXO11 (F-box protein 11): Log2FC 0.328
- KDM2A (lysine demethylase 2A): Log2FC 0.348
- RNF20 (ring finger protein 20): Log2FC 0.36
- FBXW11 (F-box and WD repeat domain containing 11): Log2FC 0.381
- RNF40 (ring finger protein 40): Log2FC 0.406
- COP1 (COP1 E3 ubiquitin ligase): Log2FC 0.427
- ZBTB2 (zinc finger and BTB domain containing 2): Log2FC 0.44
- VPS41 (VPS41 subunit of HOPS complex): Log2FC 0.525
- UBE4A (ubiquitination factor E4A): Log2FC 0.528
- ARIH1 (ariadne RBR E3 ubiquitin protein ligase 1): Log2FC 0.536
- ZBTB14 (zinc finger and BTB domain containing 14): Log2FC 0.555
- FBXO8 (F-box protein 8): Log2FC 1.26
